LJP005 A375 24H-trametinib-1.11
Homo sapiens, Enrichr library LINCS L1000 Chem Pert

Set type: genes differentially expressed after treatment with a drug or compound
Resource: https://clue.io/

Up-regulated or higher (193):
SCPEP1, TPP1, TRIM22, H2BC5, PIK3R1, SSPN, UCP2, HCFC1R1, ISYNA1, RBP1, H2AC6, SAT1, THBS2, ORAI3, C1R, VCAN, PLAAT4, SULT1A2, YPEL5, IFIT1, SH3BGRL, KRT17, MVP, CRYAB, ADD3,
MINDY1, SCGB2A1, C3, GOLGA8H, SELENOP, ANXA4, EFEMP1, DCN, AHNAK, ERBB4, GUSBP3, CAPN1, CITED2, CLU, OGN, JUN, DDX60, TM7SF2, CPQ, PDLIM1, SYBU, PYCARD, SOX4, SCGB1D2, IRF9,
HMGN3, ERBB2, DECR1, CAPN3, ASPN, KRT15, GOLGA8B, WNT5A, ABHD4, ADIRF, RSRP1, ISG15, HOOK2, CSF1R, GSN, TNNT1, RARRES2, OSBPL1A, ST6GALNAC2, AHNAK2, NUPR1, TSPAN31, MTSS1, ABCA1, CTSA,
JUP, MXI1, PGGHG, SERPINF1, SOX2, ID2, FEZ1, TNFSF10, CD14, DBI, OBSL1, HCAR3, KIZ, DKK3, TYROBP, ECM2, TFPI, NDRG2, FTH1, ACTG2, C1RL, SELENBP1, SPATA20, NOTCH1, GPRC5B,
MATN2, ATF3, STON1, SLC2A10, RNASE4, RGS1, PDGFC, GOLGA8A, FXYD3, TRIM2, VTCN1, PROS1, RABGAP1L, TNNC1, STK38, SULT1A1, MAGEA3, SULF1, SLC6A8, PTN, PROM1, SCRG1, DNAJB2, LAMB2, PDGFD,
NEAT1, RETREG1, VAV3, CFB, NFKBIA, PLEKHB1, RNASET2, TOX, NFIL3, QPRT, DDR1, DDX17, SNAI2, ATP1B1, FCGBP, MXRA5, LOX, MUC1, IFI6, VAMP1, BST2, KLHL24, MYL9, CCN3, CELF2,
CFD, MN1, GLUL, POLD4, H1-2, EPHX1, CDKN1C, MAGED2, GPM6B, LIMK2, IFITM1, ABLIM1, OSBPL9, GPNMB, BCL6, TTC39A, COL1A2, EFS, RASSF2, ATP1A2, MEF2C, LY96, MAF, HSPB8, LMBRD1,
MAGI2, IGFBP5, TOX3, ACKR3, ZIC1, RABAC1, MTMR11, TAGLN, COL14A1, TP63, SCGB2A2, AQP1, EFNA1, SPP1, GSTM3, MFAP3L, GAS1, MYLK

Down-regulated or lower (171):
MCM2 SRSF3 CDK1 FEN1 NDC80 ANXA3 ETV1 STK17A GPRC5A DCBLD2 TTK PMAIP1 ETV4 ESPL1 DUSP6 COL4A2 SPTAN1 HJURP IGFBP3 CEMIP2 UBE2C NET1 MKI67 SPC25 CDC6
MCM10 ITGB5 DUSP5 TESC NOLC1 PNP SHCBP1 SLC20A1 NEK2 DLGAP5 TYMS NUSAP1 MGLL CCND1 SH2B3 RAD51AP1 CENPF CDCA3 KIF18B TFPI2 ITGA6 LMNB2 SFRP1 ASPM CSGALNACT1
HSP90AA1 PHLDA1 RACGAP1 PAICS AGTR1 PRC1 UCK2 TCL1A NF2 TUBG1 KIF11 EPHA2 NCAPG MCM3 SRSF7 FABP5 IER3 GAL SPRY2 TPX2 DTL DUSP4 ACOT7 CEP55 GUCY1A1
NEIL3 GLRX CDC45 YKT6 SPRY4 RFC2 FANCI MYBL1 UPP1 CENPE CCNA2 EIF4E KIF23 YRDC DKK1 HMGA1 PBK CCNF PCSK1 RRS1 ELK3 KRT18 MCM4 PDLIM5 GTSE1
MALL IGHM MAD2L1 BRCA1 HSPA8 ZWINT HMGB2 ATAD2 UBE2S DBF4 MCM7 AURKA CDC25A RRM2 TRBC1 CDC20 HMGA2 EXO1 TGM2 ECT2 GINS2 TM4SF1 MYBL2 TRIP13 CDCA4
KIF14 AMD1 GTPBP4 CXCL1 FCN1 PPARG MAFF FOSL1 NOP16 HNRNPAB RFC3 EZH2 TMPO FOXM1 EFHD2 STX1A CDKN3 FKBP11 AGO2 BIRC5 CKS2 ASF1B CKS1B CST1 RAD51
CD24 AURKB CENPA EIF4EBP1 KIF15 CENPU CIT TACC3 MYO10 MELK CENPN ALDH1A3 ANP32E KIF20A PFKP BOP1 CDK2 TOP2A MTHFD2 TIPIN PHLDA2
